# PIP5K1A

Organism: Homo sapiens
Source: Harmonizome dataset LINCS L1000 CMAP CRISPR Knockout Consensus Signatures
Set type: gene perturbation
Association: gene-gene associations by differential expression of gene A following perturbation of gene B
Measurement: gene expression by L1000 assay

phosphatidylinositol-4-phosphate 5-kinase, type I, alpha.  (NCBI Entrez Gene Database, 8394)

Increased expression (250):
IFI27 ISG15 TUBB2A ATF3 IFITM1 MX1 IFI44 IFI44L CGRRF1 CLEC2B CNN3 IFI6 FST SELENOP KLF6 SPINK1 DDIT3 ZNF395 CRELD2 OAS1 KLF10 TCEAL9 CTH SERPINB2 IFIT3
TIMP3 BST2 ARHGAP29 TUBB2B SAT1 RSAD2 IER2 IFIT1 FSTL1 ZNF91 HSPA2 PI3 F2RL1 SERINC1 IRF7 ISG20 IGFBP5 GUK1 UCHL1 ARF4 KLK5 HAL CXCL14 CLPX ERAP2
TRIM22 AKIRIN1 NPRL2 DHCR24 PLS3 PMAIP1 S100A7 DKK1 CLIC1 TMED9 TPM4 CLTB GUCY1A1 SPON2 CCNA2 CHAC1 SNAI2 CNTN1 IRF1 MYO1B ECM1 HERC5 DNTT MME MIR22HG
CDKN1A OAS2 MAFF AREG ANXA3 POSTN CTDSPL TNNT1 LBH RPS26 PLA1A PHLDA1 XAF1 LDLR CD52 ELL2 HACD3 STK10 MMP9 MSMO1 NRBF2 ZNF593 TREM1 CEACAM1 RASSF1
BPHL PMM2 CYFIP2 CGGBP1 NRN1 TNFSF10 CYCS BCAT2 IFIT2 LRRFIP1 KRT2 RHOB TOMM34 SEC61B OASL RIGI TARP MAP4K4 ZNF165 MX2 AQP9 ARL6IP1 RAB38 UBE2J1 RIOK3
PDIA3 CASP1 UBE2L6 RPL26L1 SERPINI1 USP18 ZNF44 ARPP19 AAMDC ACOT9 LRRC15 PRSS8 PHLDA2 ZNF271P CSRP2 BTG3 MAGT1 DHCR7 ECI2 CRK VNN1 IFITM2 TGFBR3 FAM162A PMEPA1
CITED2 RORA GCH1 CD2 UPP1 MRS2 CCND2 CNBP KCTD5 PTTG1IP SEC31A BRD2 QPRT GLO1 GPM6B KRT1 RAB32 EGR3 FKBP11 RRAGC KDM3A RNPS1 RHOC MAP2K3 DNAJB9
SERPINE1 NVL ATF4 TMEM45A MBNL2 SLC16A1 ARG1 HILPDA IFITM3 STX3 SP110 P4HA1 AK4 RAP1B CAPN2 GULP1 SEC62 JUND TYMP LSP1 KLHL21 HMGCS1 ADGRE5 IL32 LGALS3
OAS3 JPT1 KLF2 NDE1 SASH3 HIGD1A LEFTY1 RPS27L TNFRSF12A CD99 JUNB PJA1 GARS1 FGFBP1 PRDX4 GTF2H2B CEBPG BIRC3 RGS20 ASPN TNIP1 RAB9A NUPR1 TBX2 MARCKS
CD84 STX10 LSM5 ITGAL TSC22D3 HOXC6 PDGFD RCAN1 OSBPL8 BHMT2 SERF2 PLSCR3 SLC9A1 RWDD1 S100A14 PELO LPXN OSER1 SNRK TENT5A THBS4 HERC6 HSD11B2 RFNG VPS4B

Decreased expression (248):
S100A8, WNT5A, SRGN, AKR1C3, RFX5, CLU, PBX1, LTF, NR2F1, DEPTOR, KRT7, LYZ, S100A9, SERPINA1, FCER1A, ASPM, PFKP, CHI3L1, AQP1, UCP2, NNMT, SYNM, LMO3, PLCB1, KYNU,
CD40, CPA3, ALDH1A1, SORL1, KIF14, HEATR1, SERPINE2, PMP22, GPD1L, MMP7, ANPEP, PDZRN3, QPCT, PKP4, FGFR3, MAP3K5, MAP7, BASP1, TP63, WEE1, ELANE, AKR1C1, KCNN4, GABRE, KANK1,
CDKN1B, LXN, MUC5B, FKBP4, PSMB4, ANOS1, C3, TMEM176B, PPARG, POLE2, NIT1, PRKD3, CYP1B1, GATA2, HNMT, OPN3, FGFR2, MYOF, CYBA, SFRP1, NUCKS1, AKR1C2, PLCB4, GOLGA8A, RARRES1,
UCHL5, SLC38A1, PTDSS1, CHPT1, TBC1D31, CXCL5, FZD10, SPOCK1, TARBP1, EFR3A, GRIA2, TRPS1, SEMA3C, SERPINF1, AXL, CSF2RB, KRT15, APLP2, MAGEB2, DPAGT1, TNC, SLC14A1, PLPP2, SLC24A3, ARNT2,
ADARB1, SLC39A8, INPP4B, GPNMB, PCNA, CELSR1, VPS72, PTGDS, IRS1, SLC37A4, ACTG2, NDUFS2, CLGN, TFAP2A, GRHPR, KRT13, H2AX, PRKCA, CENPE, NRCAM, CHRDL1, TGM2, LMNB1, HDAC4, ROBO1,
DST, CYTL1, PTPRF, BAG3, HAUS4, CPS1, BMP4, SGK1, SFTPB, TPD52L1, HNRNPA1, SMARCA2, OXA1L, IL1R1, PRTN3, SCGB1A1, NEK2, AMT, VCAM1, SCCPDH, DSCC1, C1QB, XYLT1, TGFBI, NDNF,
DNAJA3, ADCY2, TPSAB1, EEF1A2, SIK1, PRAME, NQO1, ACADVL, CDC7, APOD, CHD7, CNN1, KCNMB1, COPS7A, APMAP, SLC22A4, PPA2, BAMBI, EPN2, OLIG2, ADAMDEC1, KLHDC2, SLC26A2, STAU2, LDOC1,
PFAS, DIP2C, PSCA, DOCK9, FAM20B, SLC27A6, VRK2, ZDHHC13, TYROBP, TFAP2C, PGF, TP53, MCF2L, PLA2G7, MCM6, CADPS2, BUB1, IKBKE, CXCL9, HMBS, TBC1D1, TRHDE, CDC20, UFC1, CTSS,
FAIM, CTSB, MLLT3, STUB1, TPR, GUSB, PTPRG, ORC1, CLK2, XK, FBXO21, PLXNB1, MDFIC, CHST1, LACTB2, CHGB, CYP4B1, TOP2A, CPD, SPON1, SCRG1, PAFAH1B1, IPO7, USP21, HYOU1,
EDN3, MAGEA3, IMPDH2, HGSNAT, BAZ1A, CD302, BTBD3, TM4SF1, CD38, FANCL, RHOBTB3, TNFAIP8, INAVA, KLF9, GALNT2, OPHN1, SLC2A5, MKNK1, TPM2, ATP6V0E2, MINPP1, MPZL2, RAB21

Link: https://ncbi.nlm.nih.gov/gene/8394
